ULK-101_H4
Homo sapiens, Harmonizome dataset Tahoe Therapeutics Tahoe 100M Perturbation Atlas

ULK-101 perturbation in H4 cell line (Tahoe Therapeutics)

Set type: drug perturbation
Association: gene-drug perturbation associations by differential expression of gene following drug perturbation
Measurement: gene expression by RNA-seq

Increased expression (100):
- GAPDH (glyceraldehyde-3-phosphate dehydrogenase)
- STC1 (stanniocalcin 1)
- PLOD2 (procollagen-lysine,2-oxoglutarate 5-dioxygenase 2)
- GBE1 (1,4-alpha-glucan branching enzyme 1)
- FNDC3B (fibronectin type III domain containing 3B)
- NDRG1 (N-myc downstream regulated 1)
- BACE2 (beta-secretase 2)
- AKAP12 (A-kinase anchoring protein 12)
- HSP90AB1 (heat shock protein 90 alpha family class B member 1)
- ZSWIM6 (zinc finger SWIM-type containing 6)
- HMGA2 (high mobility group AT-hook 2)
- EGFR (epidermal growth factor receptor)
- HIVEP2 (HIVEP zinc finger 2)
- BNIP3L (BCL2 interacting protein 3 like)
- ELL2 (elongation factor for RNA polymerase II 2)
- DTNA (dystrobrevin alpha)
- SMAD3 (SMAD family member 3)
- FAM13A (family with sequence similarity 13 member A)
- HELZ (helicase with zinc finger)
- ZNF638 (zinc finger protein 638)
- ERRFI1 (ERBB receptor feedback inhibitor 1)
- JARID2 (jumonji and AT-rich interaction domain containing 2)
- PPFIBP1 (PPFIB scaffold protein 1)
- EGR1 (early growth response 1)
- LOC112694756 (uncharaterized LOC112694756)
- SRP54 (signal recognition particle 54)
- AKAP9 (A-kinase anchoring protein 9)
- SLC2A3 (solute carrier family 2 member 3)
- NAMPT (nicotinamide phosphoribosyltransferase)
- GOLGA4 (golgin A4)
- C1S (complement C1s)
- COPB1 (coat protein complex I subunit beta 1)
- MCTP1 (multiple C2 and transmembrane domain containing 1)
- PRELID2 (PRELI domain containing 2)
- SFTPA2 (surfactant protein A2)
- ZNF841 (zinc finger protein 841)
- KYNU (kynureninase)
- ASPH (aspartate beta-hydroxylase)
- MAF (MAF bZIP transcription factor)
- GLS2 (glutaminase 2)
- ZNF395 (zinc finger protein 395)
- GLIS3 (GLIS family zinc finger 3)
- ITGA2 (integrin subunit alpha 2)
- JMJD1C (jumonji domain containing 1C)
- TRA2A (transformer 2 alpha homolog)
- DSCAM (DS cell adhesion molecule)
- SEC24A (SEC24 homolog A, COPII component)
- TRIO (trio Rho guanine nucleotide exchange factor)
- MAGI2 (membrane associated guanylate kinase, WW and PDZ domain containing 2)
- ARFGEF3 (ARFGEF family member 3)
- RBPJ (recombination signal binding protein for immunoglobulin kappa J region)
- MACF1 (microtubule actin crosslinking factor 1)
- RASA2 (RAS p21 protein activator 2)
- MAST4 (microtubule associated serine/threonine kinase family member 4)
- CLEC1B (C-type lectin domain family 1 member B)
- SUCO (SUN domain containing ossification factor)
- PGM3 (phosphoglucomutase 3)
- PLIN2 (perilipin 2)
- EEF2 (eukaryotic translation elongation factor 2)
- GOLGB1 (golgin B1)
- CEMIP (cell migration inducing hyaluronidase 1)
- SQSTM1 (sequestosome 1)
- CALN1 (calneuron 1)
- NGLY1 (N-glycanase 1)
- RUNX1 (RUNX family transcription factor 1)
- ABL2 (ABL proto-oncogene 2, non-receptor tyrosine kinase)
- HNRNPA1 (heterogeneous nuclear ribonucleoprotein A1)
- KMT2E (lysine methyltransferase 2E (inactive))
- PNRC1 (proline rich nuclear receptor coactivator 1)
- UBAP2 (ubiquitin associated protein 2)
- GFPT2 (glutamine--fructose-6-phosphate transaminase 2)
- HYCC1 (hyccin PI4KA lipid kinase complex subunit 1)
- PJA2 (praja ring finger ubiquitin ligase 2)
- ITGB3BP (integrin subunit beta 3 binding protein)
- ELP2 (elongator acetyltransferase complex subunit 2)
- ANXA5 (annexin A5)
- NEDD4L (NEDD4 like E3 ubiquitin protein ligase)
- GYS1 (glycogen synthase 1)
- HDAC9 (histone deacetylase 9)
- NCOA7 (nuclear receptor coactivator 7)
- GPHN (gephyrin)
- SLC39A11 (solute carrier family 39 member 11)
- LIMCH1 (LIM and calponin homology domains 1)
- METTL15 (methyltransferase 15, mitochondrial 12S rRNA N4-cytidine)
- PDCD4 (programmed cell death 4)
- ZNF160 (zinc finger protein 160)
- HERPUD1 (homocysteine inducible ER protein with ubiquitin like domain 1)
- XKR6 (XK related 6)
- SEC31A (SEC31 homolog A, COPII component)
- TAF4B (TATA-box binding protein associated factor 4b)
- DGKD (diacylglycerol kinase delta)
- NPM1 (nucleophosmin 1)
- USP9Y (ubiquitin specific peptidase 9 Y-linked)
- HSPA5 (heat shock protein family A (Hsp70) member 5)
- SNX14 (sorting nexin 14)
- VPS13C (vacuolar protein sorting 13 homolog C)
- ARRDC3 (arrestin domain containing 3)
- ANO6 (anoctamin 6)
- FHIP1A (FHF complex subunit HOOK interacting protein 1A)
- CPEB4 (cytoplasmic polyadenylation element binding protein 4)

Decreased expression (100):
COL6A3, TMSB10, IGFBP3, FN1, PTMA, TPM4, TGFBI, ZC3HAV1, NLGN1, PDE4D, GRB10, DST, NALF1, VIM, SLC7A11, NUCKS1, CXCL8, MKI67, AHNAK, ANKRD11, HLA-B, CALR, SEMA3A, TOP2A, GARS1,
IGFBP5, CENPF, ZFAND3, POTEF, SEMA5A, IGF2, FTL, TCF12, RPS6, MT2A, VCL, TPT1, H3-3B, TNNC1, PRSS23, SMC4, ASPM, PRRC2C, RPL35A, S100A6, BMPR2, MAP1B, CYP1B1, EYA4, WARS1,
RTN4, KCNQ5, HLA-A, ANLN, PTPRG, RPS3, MTHFD1L, TEAD1, CKAP4, BAZ1B, LMNA, TUBB, MAP4, GNAS, PLEKHA5, NSD2, PGK1, TPI1, RPLP2, RPL37, LAMB1, CENPE, ATRX, P4HA2, UBE2K,
CLMP, HIBADH, IQCJ-SCHIP1, SEPTIN7, PSMD1, PKM, CBX3, RNF216, PSD3, CAVIN1, SBF2, COL5A2, LAMC1, TXNRD1, TIMP1, LYPD6B, RPL7A, TMED9, KPNB1, CREB5, YWHAB, PDLIM5, PTCHD4, AHCYL1, BDP1
